Organism: Homo sapiens
Source: Harmonizome dataset LINCS L1000 CMAP CRISPR Knockout Consensus Signatures
Set type: gene perturbation
Association: gene-gene associations by differential expression of gene A following perturbation of gene B
Measurement: gene expression by L1000 assay

Increased expression (248):
PBX1, CASP10, XIC, SFRP1, IKBKE, C7, DNAJC12, IGF1, ZBTB20, TARP, NLRP2, DLK1, TIMP1, DPYSL3, NFATC3, LGALS1, KCNJ16, OGN, TBX3, NES, FGFR1, DNAJA3, MSLN, HSPB8, LGALS13,
MATN2, ID1, AKR1B10, PEG3, PDZK1IP1, COL4A6, CD93, SLC25A37, SORD, PLXNB2, MSMB, MAGEA3, SERPINB9, COL4A5, ARG2, AGR2, ISLR, WT1, LGALS3BP, ENO3, COL4A3, KIF18B, MB, TTN, GAPDH,
CCL5, TGM2, LY75, HYOU1, GREB1, ERLIN2, PDLIM5, GALC, COL14A1, BIRC3, VNN1, BTN3A2, NID1, FBLN5, TNFAIP2, STON1, MT1F, RNPEP, IL32, MYL2, NPIPB3, GIMAP4, FANCL, HHEX, ERAP2,
MAGED1, PRKCA, FAM111A, HBB, CBR4, DES, RNF144A, ASCL1, CXCL13, SOBP, TNS1, CHRDL1, HOPX, CREB3L2, ATP10B, LAPTM4B, DUOX2, MPO, PDE4D, NKG7, PDIA3, CPOX, SYNPO, FBP1, DCAF8,
ACTA1, SERPINA1, SVIL, CSRP3, KAZN, ITK, ALDH5A1, EEF1A2, RETREG3, TEAD4, TM9SF3, MYBL1, RFC5, LDB3, TCIM, ITGA3, TFF1, HELLS, SORL1, CYP2B6, SEC24C, FTO, TIA1, TRIM14, CKM,
MAGEA12, ANXA6, TNNC2, ZFPM2, SETD5, EDNRA, CYP3A5, ORC1, GUCY2C, PCTP, SUSD5, TFAP2C, FEZ1, HMG20A, BCHE, SYNM, BANK1, DCHS1, AMIGO2, IL15, SCNN1A, KLHL41, CSTF2T, ALDH1A3, MYOM2,
NCAM1, KYNU, NFE2L3, MYH2, PIK3C2B, LPAR6, COLEC11, CXCL5, ARNT2, MTUS1, IGF2BP3, CTSC, ADGRE1, NDNF, CDC20, HPGD, BST2, MYBL2, MYL1, NEFH, TENM1, ZNF532, NUMA1, GYPC, NLGN4X,
MCCC2, GPR18, CD40, PIK3CD, ACP3, MTMR11, KLK12, WFDC1, ADGRG6, CSGALNACT1, MLPH, MPHOSPH9, TYRO3, CCR2, NUP43, PDGFC, SLC38A10, ACAT2, P3H2, NKX2-1, ZBED2, SPARC, GPR65, ALCAM, FLNA,
TNNC1, COQ8A, RUFY2, PACSIN2, GOLGA8H, SULT1A1, SNX1, SUSD4, DIXDC1, BTN3A3, TLE4, SKIC8, ANXA10, TCTN3, CYP4B1, JCHAIN, TMEM100, IL13RA2, GZMA, TTC19, KRT7, G6PD, TRIM68, CCNF, BRCA1,
NR2F6, RBL1, PRG2, NOTCH2NLA, MT1H, RPS6KA1, FDXR, DENND2B, MT1E, ALDH1A1, S100A12, LARS1, ALDH1A2, TTI1, ATP2A2, SMARCA1, GZMB, JPT1, AURKB, GINS3, GPR171, MAP3K7CL, CROCCP2

Decreased expression (249):
USP7, AMDHD2, CASP2, TIMM22, GNAS, CA2, DSP, GLUL, ADM, PERP, LOX, H1-2, ZIC1, KRT14, RPS4Y1, EMP1, CA12, CXCL14, TNFRSF12A, AGAP1, EIF2S3, CTSZ, PITX3, CXADR, KRT5,
TIMP3, HNRNPL, SLC1A3, ASPH, FABP5, CHI3L1, IFI6, S100A2, FTH1, GPNMB, SH3BP4, PDCD10, GRK2, MECOM, KRT23, RCAN1, ZNF91, F2RL1, ACKR3, FOXD1, STMN2, SELENOP, AREG, PDPK1, HTRA1,
CDK2AP1, SATB2, MFAP5, GADD45A, ZNF395, PLPPR4, CRK, GOLIM4, FAM162A, WASL, PLAAT3, LTF, TMEM126B, POLR2D, BCAT1, S100A9, FST, RAB14, ITGA6, ANKRD12, PDP1, DHDDS, S100A8, SOX9, EMX2,
KLF5, CD59, ATP1B3, SNAI2, INHBA, NUTF2, SSR3, SPTBN1, HIGD1A, SERPINB8, C21orf91, AKIRIN1, NUPR1, TNFAIP6, MCOLN1, GSN, SERPINF1, CPM, CD58, B4GALT1, CEL, CXCL8, OSTF1, SDC2, LGR5,
KRT17, GRAMD2B, SCGB2A1, YIPF5, AP1S2, LAMTOR3, GPR88, EGR1, CNN3, VAV3, ATP6V1C1, INHBB, SERPINB5, PHACTR1, DEF8, ABCG1, H2AC6, RGCC, PLOD2, CEPT1, ARG1, MRPS30, SPRR1B, STC2, LRRFIP1,
HSD11B2, SWAP70, H2BC12, UBR5, GGH, SELENOF, PIAS2, NSA2, MAN2A1, C14orf132, COMP, SLC35D1, EFNB2, PTP4A1, NINJ2, YRDC, HEBP2, RGS4, ACYP2, HACD2, LGALS4, CERT1, POSTN, STK38L, STK24,
BRD2, ANKRD11, CACNA1A, SMAD7, HEY1, ANPEP, TMEM259, SPATS2L, CTSD, MYO1B, LYN, LRRC1, RRAGC, TMEM47, SLC20A1, SV2B, MAN1A1, FGFR3, LEFTY1, KLF9, CLEC3B, SH3GLB2, CSNK1A1, LITAF, ATP6V1H,
TNC, SUMO3, NEDD4, DPP4, GOLT1B, EIF5A, GPC3, THBS1, FOXG1, ARPP19, DCTN6, SELENOT, CA4, CHGA, SLC1A2, ANGPT1, CDHR1, MRPS22, GBE1, SGK1, MT3, AP3S1, KHDRBS3, JMJD6, ARL6IP5,
EVI2A, GSR, KRT6B, AKR1C3, CD177, FRS2, WLS, ZNF43, MAFB, MYO6, CD164, MREG, PTK2B, HAS1, USP25, PTPRO, IFIT1, RBM34, PRSS8, SRSF10, GNL2, FKBP5, H2BC5, CRY1, HDGFL3,
RIDA, SERPINB2, SPTAN1, EIF1B, ATP2B1, SCAF8, SLC66A2, KIF1A, UTP11, SLC9D1, CD52, DDA1, ELOC, CD9, EPHA4, RABGAP1, PCK1, SLC6A6, MPC2, RWDD1, SLC25A14, TRAPPC8, TMEM70, SFN

Gene list: SMKR1
small lysine rich protein 1 (NCBI Entrez Gene Database, 100287482)
Link: https://ncbi.nlm.nih.gov/gene/100287482
